# Acetohexamide_NCI-H596

Organism: Homo sapiens
Source: Harmonizome dataset Tahoe Therapeutics Tahoe 100M Perturbation Atlas
Set type: drug perturbation
Association: gene-drug perturbation associations by differential expression of gene following drug perturbation
Measurement: gene expression by RNA-seq

Acetohexamide perturbation in NCI-H596 cell line (Tahoe Therapeutics)

Increased expression (100):
- PDE4D (phosphodiesterase 4D)
- HERC4 (HECT and RLD domain containing E3 ubiquitin protein ligase 4)
- EGFR (epidermal growth factor receptor)
- TAS2R14 (taste 2 receptor member 14)
- LMO7 (LIM domain 7)
- DST (dystonin)
- COL5A2 (collagen type V alpha 2 chain)
- PSD3 (pleckstrin and Sec7 domain containing 3)
- JMJD1C (jumonji domain containing 1C)
- PRELID2 (PRELI domain containing 2)
- HIVEP2 (HIVEP zinc finger 2)
- BMERB1 (bMERB domain containing 1)
- RIGI (RNA sensor RIG-I)
- YAP1 (Yes1 associated transcriptional regulator)
- SPTBN1 (spectrin beta, non-erythrocytic 1)
- ITGB1 (integrin subunit beta 1)
- TBC1D22A (TBC1 domain family member 22A)
- ERRFI1 (ERBB receptor feedback inhibitor 1)
- PTPRM (protein tyrosine phosphatase receptor type M)
- RUNX1 (RUNX family transcription factor 1)
- IMMP2L (inner mitochondrial membrane peptidase subunit 2)
- MMP12 (matrix metallopeptidase 12)
- DENND1A (DENN domain containing 1A)
- USP34 (ubiquitin specific peptidase 34)
- NAP1L1 (nucleosome assembly protein 1 like 1)
- FLNB (filamin B)
- ZSWIM6 (zinc finger SWIM-type containing 6)
- ANO6 (anoctamin 6)
- EHBP1 (EH domain binding protein 1)
- DIAPH2 (diaphanous related formin 2)
- DOCK4 (dedicator of cytokinesis 4)
- ITPR2 (inositol 1,4,5-trisphosphate receptor type 2)
- OSBPL8 (oxysterol binding protein like 8)
- FN1 (fibronectin 1)
- ASPH (aspartate beta-hydroxylase)
- NABP1 (nucleic acid binding protein 1)
- JARID2 (jumonji and AT-rich interaction domain containing 2)
- FRMD5 (FERM domain containing 5)
- ZNF292 (zinc finger protein 292)
- FOXP1 (forkhead box P1)
- PITPNC1 (phosphatidylinositol transfer protein cytoplasmic 1)
- SLC38A2 (solute carrier family 38 member 2)
- VCL (vinculin)
- GFPT1 (glutamine--fructose-6-phosphate transaminase 1)
- CDH13 (cadherin 13)
- AGAP1 (ArfGAP with GTPase domain, ankyrin repeat and PH domain 1)
- HDAC9 (histone deacetylase 9)
- CNKSR3 (CNKSR family member 3)
- CTNNA1 (catenin alpha 1)
- DCBLD2 (discoidin, CUB and LCCL domain containing 2)
- ARHGAP12 (Rho GTPase activating protein 12)
- AREG (amphiregulin)
- SBF2 (SET binding factor 2)
- CAMKMT (calmodulin-lysine N-methyltransferase)
- UACA (uveal autoantigen with coiled-coil domains and ankyrin repeats)
- WWOX (WW domain containing oxidoreductase)
- MYCBP2 (MYC binding protein 2)
- ARID1B (AT-rich interaction domain 1B)
- FMNL2 (formin like 2)
- PRRC2C (proline rich coiled-coil 2C)
- ZFAND3 (zinc finger AN1-type containing 3)
- NIPBL (NIPBL cohesin loading factor)
- CLIP2 (CAP-Gly domain containing linker protein 2)
- SLC2A3 (solute carrier family 2 member 3)
- PGK1 (phosphoglycerate kinase 1)
- CPEB4 (cytoplasmic polyadenylation element binding protein 4)
- NLGN1 (neuroligin 1)
- AP3B1 (adaptor related protein complex 3 subunit beta 1)
- ANKRD28 (ankyrin repeat domain 28)
- VEGFA (vascular endothelial growth factor A)
- PHF21A (PHD finger protein 21A)
- MYO1E (myosin IE)
- NCOR2 (nuclear receptor corepressor 2)
- FAM107B (family with sequence similarity 107 member B)
- RPL12 (ribosomal protein L12)
- CAMTA1 (calmodulin binding transcription activator 1)
- MKLN1 (muskelin 1)
- MAML3 (mastermind like transcriptional coactivator 3)
- COL6A3 (collagen type VI alpha 3 chain)
- IGF2 (insulin like growth factor 2)
- DYNC1H1 (dynein cytoplasmic 1 heavy chain 1)
- PLCB1 (phospholipase C beta 1)
- NEDD4L (NEDD4 like E3 ubiquitin protein ligase)
- PDLIM5 (PDZ and LIM domain 5)
- CMIP (c-Maf inducing protein)
- HNRNPU (heterogeneous nuclear ribonucleoprotein U)
- STK24 (serine/threonine kinase 24)
- SQSTM1 (sequestosome 1)
- SAMD4A (sterile alpha motif domain containing 4A)
- ANKRD17 (ankyrin repeat domain 17)
- DSCAM (DS cell adhesion molecule)
- ANKIB1 (ankyrin repeat and IBR domain containing 1)
- MBD5 (methyl-CpG binding domain protein 5)
- BTAF1 (B-TFIID TATA-box binding protein associated factor 1)
- PTPRG (protein tyrosine phosphatase receptor type G)
- SGIP1 (SH3GL interacting endocytic adaptor 1)
- SOD2 (superoxide dismutase 2)
- RERE (arginine-glutamic acid dipeptide repeats)
- SEMA3A (semaphorin 3A)
- ANXA2 (annexin A2)

Decreased expression (100):
GAPDH HSPA5 VIM FTL TMSB10 HSP90B1 CANX IGFBP3 ERO1A MDGA2 CNOT2 FAM13A SERPINE2 B2M CXCL8 EIF1 KANSL1 RPL35A DDX1 NPEPPS MMP1 CCNI HELZ ELL2 PTMA
COL1A1 ATP13A3 PABPC1 MED13 RPL19 BPTF FTH1 RTN4 AKT3 LUC7L3 NAMPT RPL23 RICTOR SETD5 ARFGEF2 LAMB3 MAGI2 RBPJ PTK2 ARIH1 UBR5 ACTG1 MARK3 ZNF148 KDM2A
ANKRD12 MON2 EXT1 PDE8A VGF GARS1 ARID4B ZC3HAV1 BIRC6 WSB1 MATR3 GNPDA1 CDKAL1 S100A10 INHBA GNB1 FNDC3A HMGA2 IGFBP5 PDE10A TM4SF1 H3-3B MARCHF6 SFTPA2 GOLGA4
TPT1 RABGEF1 STC1 HLA-B PDE3A SEPTIN2 RBM39 HNRNPA2B1 IQGAP1 MAP4K4 KDM3A RPS16 OGA P4HA1 RPL34 RSL24D1 SCD HDLBP RPS24 IGF2BP2 AFF4 NALF1 KMT2C TPR TOP1
